Organism: Homo sapiens
Source: Enrichr library RNAseq Automatic GEO Signatures Human
Set type: genes differentially expressed between conditions of a GEO RNA-seq study

Up-regulated or higher (250):
DHCR24, PKM, DNAJC15, NPM3, APOBEC3D, CPSF1P1, ANOS1, VRTN, ASS1, STC1, FZD8, POU2AF1, ZSWIM5, NCAM1, CNKSR3, C1QBP, NPM1, FREM1, HSPA8, YARS1, SHISAL2B, H2BC14, ACAA2, PDGFRA, HS3ST3A1,
P3H2, L1TD1, LDHA, SLC35A3, DLL3, WNT3, FLNC, MTHFD2, SEMA6D, SERHL2, COL6A1, IMPDH2, ACOX3, FAT3, TMEM132B, BCAR3, MYO5B, RCC1, DMKN, EGLN3, PLSCR1, TMTC2, GRID2, EPHB2, NOP56,
HSPA5, SHISA6, FOS, RPSA, EBNA1BP2, ABCB6, HS6ST1, SLC71A1, ROR2, PRSS35, MFAP4, LRP8, GATA6, ZNF571, ELL2, CRIPTO, DDX21, TFRC, SERPINE2, APOBEC3C, ACSS3, KAZN, GLIPR2, RBMXL1, PMAIP1,
PLXNA2, HAS2, FST, TOMM40, MID1IP1, ALPK2, RYR2, ZNF90, PYCR1, INPP4A, MDH1, NT5DC3, EOMES, GPR176, TTC39B, IPO4, H3C13, LIX1, COBLL1, FAM13A, DKK1, KIF1A, EPHA4, POU5F1, LHX1,
FZD7, CHL1, ADAM19, DDR1, FBN2, PA2G4, CD1D, COL5A1, UROD, KLF8, SDC1, ZFP42, LZTS1, PAICS, GCNT1, EIF3B, NFKBIA, NTS, MIXL1, TSSC2, FABP5, CYP26A1, SLC39A14, NTN1, PCDH10,
RHOBTB3, H2AC16, TMOD1, CALB1, AEN, MYL7, SLC27A6, FKBP4, HIGD1A, TAF4B, GPC4, GNL3, TEAD1, APOBEC3G, LRIG1, ZIC3, AFAP1, COL13A1, RND3, KIFC3, ADISSP, CNTNAP2, OSBPL3, GEMIN5, TIPARP,
ANXA6, ARL4D, BMPER, ITGB5, CPE, LRRC2, ATP12A, UTP20, MYOCD, H2BC17, GFPT2, DNAH11, PGAM1, KCNH5, OTX2, SLC17A9, H4C14, SLC7A5, SERPINB9, MIR9-1HG, HSPD1, H2BC10, AGL, RRP9, H4C9,
WARS1, FGFR2, ENO1, B4GALT4, GATA4, ADGRB2, PLEKHA6, SLC7A3, PDZD4, RPL22L1, RRP7A, H4C6, H2BC26, ENC1, HSPA9, SLC5A6, IRX3, TENM4, UBE2S, FEZ1, LGR5, NXN, OLFM1, RPL7L1, MCC,
BMP2, CBS, HAND1, L1CAM, RELN, PIK3R5, SULF2, MALT1, PLEKHA7, KCNG1, SLC16A1, ODAD2, SOWAHC, CA12, MYC, ST8SIA1, CCNA2, PITX2, SNRPN, COCH, APLNR, WNT5A, LGR4, PROB1, LRRN1,
GALM, DNMT3B, GPM6B, IER3, TUB, PTMA, LARP7, H1-3, SEMA5A, DUSP10, KCNMB4, EIF4A1, NKD1, DUSP5, TAGLN, CYCS, H2BC13, PRDX1, ERBB4, CER1, COL5A2, GNAL, NTN4, MCCC1, GALNT10

Down-regulated or lower (250):
LAMC1, FZD4, ITGA2, PMP22, NID2, TFPI, PLEKHG1, ADGRL2, SHE, COL2A1, TXNIP, PALM2AKAP2, RNASE1, KDR, CRIM1, AFAP1L1, NEBL, HEY1, ARHGAP18, GJA5, GRK5, SLC45A4, RGL1, VWF, RIN2,
SPTBN1, PCDH1, PKP2, ENDOD1, FREM2, TACC1, KCNJ2, ANKRD1, IGFBP2, NPR1, SOX7, DISC1, LPL, PLK2, TAL1, NID1, F2R, DIPK2B, NOTCH1, SORBS1, PLD1, COL3A1, JAG1, PDZD2, ITPR1,
ADAMTS9, A2M, EFCAB14, P2RY1, SYNJ2, CD93, NOTCH4, FLT1, RGS5, RASGRP3, GDPD5, AP000769.1, DYSF, CAVIN1, COL15A1, PEAK1, SMTN, EGFL7, FLT4, CSRP1, ADAMTS12, LIMCH1, PIEZO2, CAPN2, TGM2,
OLFML3, SP6, HSPG2, FAT4, SSH2, HHEX, ITGB1, S100A4, TMOD2, FILIP1, PODXL, PECAM1, ITGA6, DUSP6, TANC2, TANC1, CD34, NPR3, COL4A6, TGFBR2, NRP1, NIN, CFLAR, IQGAP2, S100A16,
SLIT2, PCDH20, UNC5B, PAM, TSC22D3, TSPAN18, ADGRA2, STARD8, NHSL2, MEIS1, CD109, TGFBR3, RESF1, LIMK2, LTBP1, HMCN1, SEL1L3, ROBO2, JCAD, TNXB, DCBLD1, PRKCH, IGFBP4, ANXA1, GNG11,
VAV3, CARD8, STAB1, NEO1, EDIL3, GAP43, ARAP3, GREB1L, ADAM15, FAM124B, RPS6KA2, MYO6, ECSCR, RGS3, RASSF2, RAPGEF5, CD44, ATP9A, PAMR1, RALB, F2RL2, MAST4, HLA-E, VASH1, COL4A5,
CXCR4, SASH1, MMP16, SEMA3G, FYN, PRTG, COL4A2, RASAL2, GSN, FRMD4B, ANTXR2, PPM1H, GJA4, FLI1, GAD1, GRAP2, NOS3, EFNA1, ID1, PLXND1, PLAGL1, FMNL3, PPM1F, CDH13, PLVAP,
SEC14L1, THY1, DOCK6, DGKH, LRRC4, PTPN13, TIE1, TNFRSF1B, SEMA6A, PPP1R16B, JAK1, ABL2, ARHGEF12, SULT1C2, EFNB2, PRCP, ACVRL1, PTP4A3, EXOC3L1, SAT1, CPNE2, DENND3, BCL6B, ARHGAP28, TJP1,
ARHGAP29, BICD1, AHR, COTL1, KIT, DIO2, FN1, MTSS1, SPIN4, SSBP2, ID4, COL4A1, TEK, DYRK4, FGD5, FAR2, SELENOP, SNRK, ABCA1, THSD1, ADGRG6, PARP14, PRICKLE1, FAM107B, RASIP1,
MECOM, SNCAIP, FAM184A, AMOT, IGFBP5, AHNAK, KLHL3, PIK3C2B, GPC3, KALRN, BMP2K, MBNL2, SHTN1, DOCK9, MACF1, LAMA4, PTPRB, TNIK, UTRN, IFI16, ITPKB, JAM3, MMRN2, TJP2, PTPRE

Gene set: Srsf2-Numb-Notch Governs Hemogenic Progenitors GSE146147 2
Study: GSE146147
